Gene list: Azacyclonol
Species: Homo sapiens
Database: Enrichr library LINCS L1000 Chem Pert Consensus Sigs
Set type: genes differentially expressed after treatment with a drug or compound
Resource: https://maayanlab.cloud/sigcom-lincs/#/Download

Up-regulated or higher (245):
ENG, SDC4, WFDC2, RAB13, PDGFRL, TDRD7, ERBB4, ETNK1, SEZ6L2, GALNT14, APPBP2, FHOD1, PRTN3, ABCF3, UROD, SPARC, DEGS1, CD96, TMEM45A, ACVR2A, OXTR, SEC24A, CXCL8, CAVIN3, CCNE1,
CHD3, VNN1, MX1, PTGER2, SAMHD1, SERPINB2, UGT2B28, BST2, SOX17, ADGRL4, PCNA, MLF1, CYB561, LRRC17, ATP6V1B1, GUCY1A1, PRAME, ADA2, CRABP2, PLIN1, MAGEA3, AZU1, FOSL2, ADAM10, PLAAT1,
BTG3, ELK3, CDKN2C, PUF60, HOXD3, SLPI, IGLL1, PRKACB, PALMD, PLCB1, KRT14, TM4SF1, FXYD5, TRIM28, G0S2, RTN2, LGALS3BP, PRPF8, SMARCD3, S100A9, ZFPM2, NFKBIB, MAGEA12, EFEMP2, TMEM140,
CFB, TNFAIP3, PTGIS, TEX10, GSDME, CCL5, BHLHE41, NT5E, CASP10, TMOD1, ST6GAL1, VPS37C, ESR1, CRIP1, MECOM, CPB1, JMJD6, CNPY3, SPAG5, CP, THAP12, TACSTD2, LAPTM4B, HNRNPL, PDE10A,
SERPINB6, TNK2, PFN2, ZNF467, COL6A1, ELANE, PCOLCE, AKAP12, DEFB1, ELF3, UCP2, WT1, PNMA8A, SMARCC2, GYG1, LPAR6, GPRC5B, IFI44, C3, NKG7, SORT1, LRRFIP1, EHD3, POLR2I, USP18,
TNNT1, MUC16, HERC6, IL1RN, LXN, GZMB, FABP4, TFPI2, NPR1, ESPL1, HERC5, GLT8D1, TIAL1, APLP1, HDAC7, ARMCX6, CYP2A6, ISYNA1, KRT19, PDLIM3, EHMT2, MKKS, GTPBP8, TXNDC9, PSMD2,
THBS2, HLA-DRB1, PLAAT3, HMGA1, CYBA, RGS5, CSTA, LRIG1, EFHC1, VCAN, LOX, CLEC2B, LAMP5, EGFL7, LMO2, GNG11, RARRES1, SPON1, RNF167, S100A8, SFRP1, CPSF1, GPX7, MYRF, IFIT1,
LY6E, LGALS2, SRGN, JCHAIN, PPOX, LRP5, OBSL1, VTCN1, RYR1, ATRN, LUM, CLC, ZNF629, PROM1, PIK3R1, PDE2A, SEMA3F, HOXB2, SREBF1, XCL1, BBX, AMPD2, MYH10, TGFBR3, TNNI1,
GNAS, CD74, RRS1, PPP1R1A, RGS4, COX7A1, GRAMD1C, BCAM, BID, CLEC11A, NELL2, GYS1, NVL, CDH6, TGFB1, PRSS21, RTP4, LYPD1, CXADR, FNDC3B, GIMAP4, ARHGAP29, CANT1, ADAMTS1, FAM114A1,
CCND3, MAGEA6, ARMCX2, SPR, TMX4, BCHE, SORBS3, CES1, EMX2, MBTPS1, SF3B2, LTBP3, TNFSF14, CASP2, NOX4, P4HTM, NRGN, FCHO1, MDK, ASAP2

Down-regulated or lower (244):
PLA2G2A, SERINC5, DTNA, CEMIP, FXYD3, GM2A, GPHN, PAWR, CCN1, OLFM1, ATP6V1D, IPO7, SFTPB, RUBCNL, PCSK1, PTPRN2, RET, ANXA3, FABP5, NPIPB3, CNN3, CPA3, TUBB2B, NGRN, HSPA8,
TNS3, GSAP, ALDH5A1, UGT8, FABP1, SIK1, ATP8B1, PID1, DPYSL2, PLEK2, TAGLN2, ACLY, NAMPT, RGS13, SEL1L3, DMAC2L, AGR2, RHOBTB3, ASNS, CYP39A1, CD27, LGALS3, GPM6B, MUC2, BASP1,
SLC25A37, SFTPA2, HMOX1, S100B, PMP2, EDNRB, CDH19, PSG5, SKAP2, NRCAM, ALDH1A1, KCNMB4, MUC5B, ID3, SCRG1, PCCA, TSPAN5, MSMO1, POLR3G, TSPAN8, EPB41L4B, WASHC4, CCN2, SKP2, CTSH,
CDH17, ACTB, GPX2, PRMT3, TUBB2A, BMP7, PLP1, REG3A, PACSIN2, CWH43, LGR5, AQP4, NAV2, NDNF, S100P, TES, LEFTY1, MFAP2, SERPINB5, SWAP70, TPD52, CTNND2, MSMB, LMO3, TGFBI,
SRD5A1, CST1, PFKFB2, TMEM176B, REG1A, DHDDS, PAGE4, HLA-DQB1, CYP51A1, NFATC3, SLC35D1, RPS6KA1, EIF2AK1, RALGPS2, ARHGAP5, ABCD3, NEBL, NKX2-1, CHI3L1, LITAF, SLC7A11, SORD, COL4A3, EPB41L3, ZNF652,
CNTNAP2, COBL, DUSP1, CHPT1, ID1, MMP12, EIF2S1, FGFBP1, FDPS, ATP1A2, ATP6V1B2, GPR87, NPL, TNC, EPHB2, AZIN1, NPC2, C1QB, ZFP36L1, ALDH3A2, HSPB8, FUT8, DUOX1, CHI3L2, SCD,
NR4A1, C1QA, ANKRD10, NEFH, DSP, DAAM1, HSPA2, ITGB4, SYBU, SLC15A2, IRS2, VSNL1, DSG3, F3, FLRT3, DNAJC6, MBNL2, MKNK2, CD59, GREB1, SLC39A8, ETS2, TOB2, LIPG, AKR1B10,
KIF1A, EGR3, TFF3, NOX1, CLCA1, TCF7, PELI1, SLC26A3, ACTR10, EIF1AY, SPINK4, FCRL2, TRA2A, APLP2, SC5D, STK17A, TF, EXPH5, LEF1, PALLD, RNF141, KRT20, SATB2, SPTSSA, ABLIM1,
NTRK2, MYO1E, EZR, SLC22A3, NOTCH2NLA, MME, IKBKE, SERPINA3, MAP3K9, DKK1, RHOB, SAMD4A, STX7, ISLR, PCP4, PLS3, DDX10, RNF43, SPINK1, HSD17B6, LTF, GSTZ1, SGPP1, PCDH9, RND3,
MAP7, HMGCS1, ITGA6, FABP7, CA4, PTGDS, WNK1, COPS7A, NEDD9, OLFM4, P3H2, ARG2, PARM1, SERPINA1, FCGBP, AP5M1, GATM, PTPRZ1, DSC3
